Gene set: Chlorhexidine (diacetate)_HEC-1-A
Species: Homo sapiens
Database: Harmonizome dataset Tahoe Therapeutics Tahoe 100M Perturbation Atlas
Description: Chlorhexidine (diacetate) perturbation in HEC-1-A cell line (Tahoe Therapeutics)
Set type: drug perturbation
Association: gene-drug perturbation associations by differential expression of gene following drug perturbation
Measurement: gene expression by RNA-seq

Increased expression (100):
- MYH9 (myosin heavy chain 9)
- SMAD3 (SMAD family member 3)
- HNRNPA2B1 (heterogeneous nuclear ribonucleoprotein A2/B1)
- IGF2BP2 (insulin like growth factor 2 mRNA binding protein 2)
- FLNA (filamin A)
- LPP (LIM domain containing preferred translocation partner in lipoma)
- APP (amyloid beta precursor protein)
- UBE2E2 (ubiquitin conjugating enzyme E2 E2)
- ANKRD10 (ankyrin repeat domain 10)
- AFDN (afadin, adherens junction formation factor)
- LAMB3 (laminin subunit beta 3)
- HNRNPA1 (heterogeneous nuclear ribonucleoprotein A1)
- SVIL (supervillin)
- PRELID2 (PRELI domain containing 2)
- ANKRD36 (ankyrin repeat domain 36)
- ZNF292 (zinc finger protein 292)
- FNDC3B (fibronectin type III domain containing 3B)
- RPS12 (ribosomal protein S12)
- RPL35A (ribosomal protein L35a)
- RPL23 (ribosomal protein L23)
- SPTAN1 (spectrin alpha, non-erythrocytic 1)
- SFPQ (splicing factor proline and glutamine rich)
- TBL1XR1 (TBL1X/Y related 1)
- KDM6A (lysine demethylase 6A)
- SET (SET nuclear proto-oncogene)
- RPL37A (ribosomal protein L37a)
- ITPR3 (inositol 1,4,5-trisphosphate receptor type 3)
- FHIP1A (FHF complex subunit HOOK interacting protein 1A)
- USP9X (ubiquitin specific peptidase 9 X-linked)
- HNRNPH1 (heterogeneous nuclear ribonucleoprotein H1)
- EEF1A1 (eukaryotic translation elongation factor 1 alpha 1)
- RPL5 (ribosomal protein L5)
- RPL9 (ribosomal protein L9)
- PLEC (plectin)
- TRIO (trio Rho guanine nucleotide exchange factor)
- RPL26 (ribosomal protein L26)
- NCKAP1 (NCK associated protein 1)
- ANKRD11 (ankyrin repeat domain 11)
- PRRC2C (proline rich coiled-coil 2C)
- MACF1 (microtubule actin crosslinking factor 1)
- HIVEP2 (HIVEP zinc finger 2)
- RASA2 (RAS p21 protein activator 2)
- YEATS2 (YEATS domain containing 2)
- HNRNPU (heterogeneous nuclear ribonucleoprotein U)
- CTNNB1 (catenin beta 1)
- NEDD4L (NEDD4 like E3 ubiquitin protein ligase)
- EEF2 (eukaryotic translation elongation factor 2)
- TPM3 (tropomyosin 3)
- DYRK1A (dual specificity tyrosine phosphorylation regulated kinase 1A)
- PPP1R15A (protein phosphatase 1 regulatory subunit 15A)
- PUM1 (pumilio RNA binding family member 1)
- RPS8 (ribosomal protein S8)
- FUBP1 (far upstream element binding protein 1)
- CUL3 (cullin 3)
- DDX3X (DEAD-box helicase 3 X-linked)
- RPL11 (ribosomal protein L11)
- RPS2 (ribosomal protein S2)
- ATXN7 (ataxin 7)
- RPL3 (ribosomal protein L3)
- WWC1 (WW and C2 domain containing 1)
- TBC1D22A (TBC1 domain family member 22A)
- RPL13A (ribosomal protein L13a)
- CTBP2 (C-terminal binding protein 2)
- EPB41L2 (erythrocyte membrane protein band 4.1 like 2)
- NRIP1 (nuclear receptor interacting protein 1)
- OSBPL10 (oxysterol binding protein like 10)
- AGAP1 (ArfGAP with GTPase domain, ankyrin repeat and PH domain 1)
- OGT (O-linked N-acetylglucosamine (GlcNAc) transferase)
- MPRIP (myosin phosphatase Rho interacting protein)
- RPS3 (ribosomal protein S3)
- TNRC6A (trinucleotide repeat containing adaptor 6A)
- TRIM2 (tripartite motif containing 2)
- PTK2 (protein tyrosine kinase 2)
- LUC7L3 (LUC7 like 3 pre-mRNA splicing factor)
- ABTB2 (ankyrin repeat and BTB domain containing 2)
- TAF15 (TATA-box binding protein associated factor 15)
- KDM4B (lysine demethylase 4B)
- YWHAG (tyrosine 3-monooxygenase/tryptophan 5-monooxygenase activation protein gamma)
- ACTR3 (actin related protein 3)
- DNAJC5 (DnaJ heat shock protein family (Hsp40) member C5)
- SEPTIN9 (septin 9)
- GBE1 (1,4-alpha-glucan branching enzyme 1)
- NAP1L1 (nucleosome assembly protein 1 like 1)
- CTNND1 (catenin delta 1)
- TMSB10 (thymosin beta 10)
- SIK3 (SIK family kinase 3)
- RTN4 (reticulon 4)
- FNIP1 (folliculin interacting protein 1)
- CAMTA1 (calmodulin binding transcription activator 1)
- HNRNPH3 (heterogeneous nuclear ribonucleoprotein H3)
- ACTN4 (actinin alpha 4)
- CELF1 (CUGBP Elav-like family member 1)
- ANXA11 (annexin A11)
- UBE3A (ubiquitin protein ligase E3A)
- WAC (WW domain containing adaptor with coiled-coil)
- TNIP1 (TNFAIP3 interacting protein 1)
- ANKRD17 (ankyrin repeat domain 17)
- HELZ (helicase with zinc finger)
- BCAR3 (BCAR3 adaptor protein, NSP family member)
- UBE2E1 (ubiquitin conjugating enzyme E2 E1)

Decreased expression (100):
- GAPDH (glyceraldehyde-3-phosphate dehydrogenase)
- HSPA5 (heat shock protein family A (Hsp70) member 5)
- HSP90B1 (heat shock protein 90 beta family member 1)
- FTL (ferritin light chain)
- CCND1 (cyclin D1)
- ACTG1 (actin gamma 1)
- RHEX (regulator of hemoglobinization and erythroid cell expansion)
- ALCAM (activated leukocyte cell adhesion molecule)
- DCBLD2 (discoidin, CUB and LCCL domain containing 2)
- GARS1 (glycyl-tRNA synthetase 1)
- AHNAK (AHNAK nucleoprotein)
- TUBB (tubulin beta class I)
- CANX (calnexin)
- HDLBP (high density lipoprotein binding protein)
- IARS1 (isoleucyl-tRNA synthetase 1)
- TMSB4X (thymosin beta 4 X-linked)
- HSPD1 (heat shock protein family D (Hsp60) member 1)
- CREB5 (cAMP responsive element binding protein 5)
- PDIA3 (protein disulfide isomerase family A member 3)
- TUBA1B (tubulin alpha 1b)
- H1-0 (H1.0 linker histone)
- FTH1 (ferritin heavy chain 1)
- POTEF (POTE ankyrin domain family member F)
- RPLP0 (ribosomal protein lateral stalk subunit P0)
- RPS6 (ribosomal protein S6)
- MT2A (metallothionein 2A)
- PPDPF (pancreatic progenitor cell differentiation and proliferation factor)
- VDAC1 (voltage dependent anion channel 1)
- TOP2A (DNA topoisomerase II alpha)
- NUCKS1 (nuclear casein kinase and cyclin dependent kinase substrate 1)
- MT1X (metallothionein 1X)
- PKM (pyruvate kinase M1/2)
- GFPT1 (glutamine--fructose-6-phosphate transaminase 1)
- RRBP1 (ribosome binding protein 1)
- WDR45B (WD repeat domain 45B)
- ZFP36L1 (ZFP36 like 1 zinc finger CCCH-type)
- GNAS (GNAS complex locus)
- PHLDB2 (pleckstrin homology like domain family B member 2)
- FHIT (fragile histidine triad diadenosine triphosphatase)
- LMAN1 (lectin, mannose binding 1)
- ERRFI1 (ERBB receptor feedback inhibitor 1)
- UBE2D2 (ubiquitin conjugating enzyme E2 D2)
- EREG (epiregulin)
- F3 (coagulation factor III, tissue factor)
- HSP90AA1 (heat shock protein 90 alpha family class A member 1)
- DDX17 (DEAD-box helicase 17)
- SLC7A11 (solute carrier family 7 member 11)
- RPL32 (ribosomal protein L32)
- WASF2 (WASP family member 2)
- SLC25A36 (solute carrier family 25 member 36)
- S100A10 (S100 calcium binding protein A10)
- ITGB1 (integrin subunit beta 1)
- FRAS1 (Fraser extracellular matrix complex subunit 1)
- CDCP1 (CUB domain containing protein 1)
- DARS1 (aspartyl-tRNA synthetase 1)
- TKT (transketolase)
- GAS2L3 (growth arrest specific 2 like 3)
- YWHAB (tyrosine 3-monooxygenase/tryptophan 5-monooxygenase activation protein beta)
- CBX3 (chromobox 3)
- HSP90AB1 (heat shock protein 90 alpha family class B member 1)
- S100A6 (S100 calcium binding protein A6)
- EGR1 (early growth response 1)
- VCAN (versican)
- VCL (vinculin)
- CCNI (cyclin I)
- KRT19 (keratin 19)
- RSL1D1 (ribosomal L1 domain containing 1)
- LOC112694756 (uncharaterized LOC112694756)
- ADAMTS9 (ADAM metallopeptidase with thrombospondin type 1 motif 9)
- WWOX (WW domain containing oxidoreductase)
- RPS5 (ribosomal protein S5)
- EIF1 (eukaryotic translation initiation factor 1)
- YWHAZ (tyrosine 3-monooxygenase/tryptophan 5-monooxygenase activation protein zeta)
- ST13 (ST13 Hsp70 interacting protein)
- PTMA (prothymosin alpha)
- BZW1 (basic leucine zipper and W2 domains 1)
- IER3 (immediate early response 3)
- DEK (DEK proto-oncogene)
- IQGAP1 (IQ motif containing GTPase activating protein 1)
- AP3B1 (adaptor related protein complex 3 subunit beta 1)
- RAP1B (RAP1B, member of RAS oncogene family)
- PNRC1 (proline rich nuclear receptor coactivator 1)
- ABLIM1 (actin binding LIM protein 1)
- PTGES3 (prostaglandin E synthase 3)
- BICD1 (BICD cargo adaptor 1)
- KMT2A (lysine methyltransferase 2A)
- TPI1 (triosephosphate isomerase 1)
- ZMYM4 (zinc finger MYM-type containing 4)
- PERP (p53 apoptosis effector related to PMP22)
- BRIP1 (BRCA1 interacting DNA helicase 1)
- STAU1 (staufen double-stranded RNA binding protein 1)
- LITAF (lipopolysaccharide induced TNF factor)
- RPL14 (ribosomal protein L14)
- DLG1 (discs large MAGUK scaffold protein 1)
- SLC7A1 (solute carrier family 7 member 1)
- PRKDC (protein kinase, DNA-activated, catalytic subunit)
- SEPTIN2 (septin 2)
- NOLC1 (nucleolar and coiled-body phosphoprotein 1)
- RPL8 (ribosomal protein L8)
- LARS1 (leucyl-tRNA synthetase 1)
